Organism: Homo sapiens
Source: Harmonizome dataset NIBR DRUG-seq U2OS MoA Box Gene Expression Profiles
Set type: drug perturbation
Association: gene-drug perturbation associations by differential expression of gene following drug perturbation
Measurement: gene expression by RNA-seq

Increased expression (526):
CDC20, ATP6V0B, HRNR, TIMP1, KRT17, TAGLN, UPP1, PFN1, MT1E, CSRP1, MT2A, PLAUR, LINC02762, RPS19BP1, PFDN2, EIF4EBP1, SSR3, KISS1, CCL3, SMAGP, MYDGF, NME1, RHOC, TM4SF1, FAU,
SDC4, LAMTOR1, TSPO, RPLP2, GSTO1, INSL4, GSTP1, MDH2, CIB1, RPS9, KRT34, BCL2A1, MT1X, SERF2, CSNK2B, MT1H, PTTG1, IRAK1, CUTA, TMBIM6, ATF4, HMGA1, IL11, TMEM147, DVL1,
ARFGAP1, CD59, SPHK1, RPS2, PDLIM4, IL24, RANGAP1, ERCC1, RNF145, PSMB3, YIF1A, OCIAD2, TGM2, PHLDA2, DUS1L, SLC3A2, GLRX, SNU13, SLC25A39, RPL23, SH3BGRL3, KRT18, CLIC1, C11orf24, GADD45GIP1,
CTTN, EIF1, OSBP2, PSMD2, CCNB1, GUK1, ETV4, UBA52, UBE2S, HGS, SLAMF9, MTCH1, SCG5, FOXD1, MAFF, PIEZO1, TMSB10, MYL9, RPS15, MAP2K3, ZNF593, ZYX, FOSL1, PSMB5, NOP10,
GLIPR1, RPL31, NLRP3, SNRPD2, CLMB, B4GALT2, COTL1, S100A11, TNFRSF12A, BOP1, EXT1, FBL, PRELID1, PSMB7, UBALD2, AUP1, MAPKAPK2, C8orf33, RELT, FBXW5, PIM3, PXDN, ZNF598, HSPA8, YRDC,
DCXR, RPL8, ADRM1, TMED3, NHP2, CD63, MAPKAPK3, RNASE1, PLEC, ALPL, RPL18A, SMOX, PPP1R15A, EIF3K, MGAT5, RRP9, KRTAP2-3, POLR2F, SEMA7A, IL18, ISG20, RHOG, CORO2B, REEP5, COX6B1,
RACK1, SSR4, PPP1R14B, MGLL, KIFC3, NR4A3, AKR1A1, CCT5, PFDN5, NME1-NME2, CLTB, SPOCD1, PSMG3, SLC52A2, GRAMD1B, IMP4, COX4I1, EXTL3, GPSM1, TRAPPC3, SH2D5, TRIB3, STOML2, BIRC5, UCK2,
LSM7, RPLP1, RPL38, MRPL52, RELB, RFTN1, MCRIP1, PEA15, PYCR1, NOP16, TPM2, STX1A, PSMB6, PLEKHM2, CD44, MYL12A, ITPA, COPRS, ZNHIT1, ANTXR2, TXNL4B, SAA2, RPL15, RPS5, RNASEK,
LETM2, SERTAD1, RPS21, MLF2, RPL28, NNMT, TNIP1, SCAMP3, RPS11, TMEM171, PQBP1, LDHA, TXNL4A, TRAF1, PHC2, UBTD1, SPNS1, TIMM13, PSMA5, DUSP12, ELF3, TMEM205, CDC42EP1, SLC25A19, LGALS1,
DESI2, SLC7A5, NDUFS5, HYOU1, CNPY2, MRPL13, CIAO2B, KLF16, NSMF, KLHL21, RHOF, NUDC, PPY, MRPL41, SLC66A2, RPSA, ERRFI1, MRPL12, KCNH8, TRPM2, ATG101, CD274, SH3GL1, CXCL8, MRPL51,
PPP1R18, CORO1C, ZNRD2, PSMB2, CCL20, MZT2A, RPL36, EIF6, CCL4, LRRC8A, EPHA2, GIT1, MAP7D1, MCL1, TACC1, LTBR, DGKD, RPL35, RSL24D1, SEC61A1, RPS16, IFRD2, TOMM40, TRMU, MFSD12,
PLAU, RNF181, RPS17, EEF1AKMT4, G0S2, MORF4L2, EXOSC4, GOLT1A, AVPI1, NDUFS7, CDK2AP2, EMILIN2, ETNK2, RPS13, MRPS34, UXT, PPM1F, ROBO4, S100A6, MED15, RPP21, RPL19, RFNG, RANBP1, VGF,
CBX6, B4GALT3, LAMTOR5, KRT15, ITGB5, PCSK7, MFSD2B, ST6GALNAC4, DUSP2, MZT2B, NECTIN2, AMPD2, HPCAL1, C1orf56, RPL30, TMEM208, WNK4, COMMD5, UBB, NOSIP, DNPEP, ITGA3, NPM3, CNIH4, TMEM160,
LSM2, ETHE1, CCL3L1, CMTM3, ELOB, SSNA1, RPL29, PSMB4, SLC39A13, CKS2, NEDD4L, MRPL21, RPL37, POTEF, GNG11, STUB1, QSOX1, SHANK3, AREG, PPAN-P2RY11, NAA10, CAPN15, FMNL1, HBEGF, GFPT2,
ZFAND2A, CSNK1E, NCLN, RCAN1, EIF5AL1, NDUFB8, CLPP, AIMP2, EMP3, POMGNT1, FARSA, DDX39A, TRMT61A, SYNGR2, EIF3G, CSRNP1, FN1, MRPL15, WDR45, NDUFA8, TNFAIP1, IFITM3, PTGES3L-AARSD1, FGF5, SLC1A5,
NANS, GATAD2A, ALG3, SELENOM, GSK3A, PUF60, ENTR1, CAMKV, TMOD1, POLR2G, FGF1, SRMS, DHX37, NDUFB7, RAP1GAP2, RPL9, PRDX4, TFE3, NIBAN2, TIMM10, GPR3, DCDC2C, MRPL4, KCNG1, TIMM50,
MRPL40, SURF2, SCYL1, YWHAB, BLOC1S1, PPP1R16A, RNF227, ILF2, VAPA, ITPRIP, CXCL3, PSMB1, TBKBP1, GGT1, DMKN, NDUFB9, BCL3, ORMDL2, CAVIN1, CASP4, ESRRA, RPL26, CERS2, CLUH, CYSTM1,
DPH2, TBCB, ARPC2, MYL12B, ABL2, SEC61B, RABEPK, TAF10, AXIN1, HHATL, PPIF, PES1, PTRH2, POLR2C, ACTR1B, THBS1, MCRIP2, NFKBIB, COX6A1, NDUFS8, CORO7-PAM16, C1orf122, ENTPD6, EIF3D, ARHGAP22,
CDK7, NUBP2, MCTS1, LRRC75A, XAGE1A, RPL10A, RPL7A, SF3B5, PCNX3, LY6E, C5orf46, ARPC1B, CHPF, PLXNA2, RERGL, BTN3A3, PTRH1, RNF114, EVA1A, RPS27A, COL13A1, HSD17B10, TPD52L2, SLC20A1, NDUFA7,
MAZ, KIF21B, ARPC4-TTLL3, SLC27A4, DUSP3, B3GAT3, MON1A, COX5B, DLL3, IL32, WWC1, AURKAIP1, EMC6, GOLGA7B, BET1L, HLA-E, PGP, UBL5, SLC19A1, RHBDF2, NR4A1, CTIF, MMP3, VPS28, NDUFB4,
ILK, NDUFAB1, DPM2, ITM2C, MANF, RUVBL2, INF2, MRPL55, MYO1F, LBHD1, BCL2L12, TNPO2, CDC34, RPL36AL, SLC4A3, ADPRHL1, MRPL24, RBM8A, ZNF790, GRPEL1, NFKB2, MADD, NDUFAF4, SEC61G, NDUFB6,
A2M

Decreased expression (539):
TUBB, DHRS2, CLPTM1L, PCLAF, TPM1, RRM2, TMSB4X, MAGED1, BMP4, CPA4, STMN1, ID1, TMEM37, MDK, TRIR, GINS2, PLCXD1, TUBA3C, EDN2, TOP2A, PCLO, COL16A1, TFDP1, CXCL14, HNRNPD,
HSPA1A, LOXL4, TYMS, HAPLN1, PMEPA1, GADD45B, LRRN1, EEF1A2, TUBA4A, CDKN2C, NFKBIA, CYB5A, PRAME, TUBB4B, ARL4C, CARHSP1, REXO2, GSN, NOTCH3, EEF1A1, KRT8, PLAC8, CALM2, APOBEC3B, RHOBTB3,
FDXR, GSTM4, FOXS1, CAV1, DUT, MCM6, TRIM16, SERPINE1, ZKSCAN2, COL1A1, HRCT1, TK1, HNRNPA2B1, SAC3D1, DEPP1, FBXO2, AKR1B1, PTMA, GABARAP, RBM3, MARCKSL1, UCP2, CENPM, NDN, KRT80,
MAGED4B, EPDR1, FAM111A, CRIP2, MAGEF1, ST13, MCM7, TUBB2B, GPC1, CLDN4, SCD, LRIG1, SPARC, PDLIM1, ARL6IP1, SPIDR, CHAMP1, JPT1, SERPINH1, GLS2, MCM5, PDXK, NDUFAF8, MFAP2, ACKR3,
ANXA10, ASS1, MCM3, CDK4, CIRBP, XPC, SPTB, C1orf198, CD70, MAB21L4, MLLT11, PFN2, DAND5, FOLR2, SLC12A7, PLK2, WFS1, RAB20, TCF7L2, HNRNPM, SUMO2, RNF103-CHMP3, DDB2, VMP1, TPGS2,
APLP1, FXYD6-FXYD2, GXYLT2, KRT75, CTSL, HDLBP, SRSF2, HSD17B4, KCNH2, HOXC6, LAMA5, PGRMC1, CLSPN, ANP32B, KREMEN2, JUND, PDGFRB, MUSK, PIDD1, TMSB15B, SLC38A2, SMAD7, NES, LARP6, RASSF4,
ARPIN-AP3S2, SOX4, F2R, SDC1, TNNT2, CMBL, RIN3, ALDH3B1, AMIGO2, XPO1, IER5, NREP, AKR7A2, CREB3L1, RNF187, CLU, ZNF512, PCBP1, HEXIM1, HNRNPDL, WNT11, SMAD6, APLP2, ACO1, WDR76,
ALOX5, ZFYVE26, DNMT1, MAP1B, IDH2, SRSF3, C11orf71, GLIS2, FZD2, SAMD1, PPM1D, ADGRG1, AP1M2, TNS3, TLN1, ANXA5, PIANP, E2F1, AHNAK2, CDKN1C, CNPY4, ZNF487, SDR39U1, ARF3, PRKCA,
ZBTB24, CASP6, IMPA2, PARD6G, CLIP3, LYPD6, WNT6, SDC2, SNRPN, MTHFD2, HCFC1R1, NEURL1B, FEN1, FZD1, NANOS1, TUBA1B, TCP11L1, IDH1, GAMT, LOC102724023, PRAG1, UBE2C, PEX11B, ZNF467, ATP1B1,
PCF11, TMEM123, MTHFD1, RAB15, TMEM106C, ARL4D, CNFN, SYNGR1, NSMCE3, RMI2, TP73, CENPH, NXN, TAFA5, BBX, NPC2, TNFSF9, NONO, KANK2, PKP2, MAGEA1, TRIM5, SSC4D, NEFL, LFNG,
ANXA8L1, AJUBA, LDLRAD4, TPT1, BRK1, ERV3-1, RCOR3, DPYSL5, MAGED2, LOC112694756, PITX2, RAB26, TMEM255A, DNAJB1, IRF2BP2, LMCD1, CBX2, RAB11FIP4, TUBB6, ARHGEF40, CBX4, HNRNPU, HSPB1, MN1, SLC33A2,
OXCT1, EID2B, UBL4A, CCNL2, PTPN21, MOV10, CHRD, CSTF1, MXD3, MPC2, PTP4A3, ELAVL1, TP53I11, PDIA6, BEST1, LOXL1, ASIC1, PPP1CC, DHX9, HBP1, MBOAT2, ESYT1, OSBPL10, MYO18A, SUOX,
ERG28, CSDC2, PIK3IP1, ID2, SESN3, MAF, MMP24, RECK, NCAPD3, DCHS2, ARID1A, TMEM14A, CDC45, HNRNPC, HMGN3, LCTL, RPS12, PNMA1, LEPROT, C1QTNF12, NIPA1, RTN4R, CKAP4, TP53INP1, FTL,
PITPNB, AXIN2, HNRNPA1, NDRG2, SLC40A1, KRT14, MTOR, MTA3, POLA2, TUBG1, GTPBP3, UNG, LRRC45, ARL8A, LRPAP1, EIF4A2, MYH10, S1PR3, YBX1, GUCY1A2, ILDR2, DSN1, CDCA7L, MAGEA4, LCK,
PRR12, ZNF580, TEF, ZNF850, SLBP, RPRD2, TMED10, KIF20B, EIF3L, PGM1, CDC6, EPHB3, FHL2, ZNF395, TGFBI, ARRDC3, SCX, ACAA2, FBXO5, KHDRBS1, TMEM271, MTHFD2L, PHGDH, KTN1, ZWINT,
TTYH1, ASAH1, OGDHL, WDR82, BIRC7, MRPS18B, CXXC5, VASN, KRT10, P4HA2, MYH9, RBBP6, HTR1D, FSTL1, NAA38, LSM14B, DYSF, ABLIM1, FBXL15, CDC42EP3, SMPDL3B, PTCH1, PKM, RBM23, PXMP2,
KLHDC2, EXO5, OTULINL, C1D, DNAJC30, SLC22A17, SH3BP5, HNRNPAB, SHOC1, CCHCR1, DPP8, ZHX2, DHRS13, CENPVL3, RNPEP, CTNNA1, KLHL4, E2F2, ARL3, CCNG2, MAPK1IP1L, C1QTNF2, NAP1L1, DDX17, TP53INP2,
KPNB1, ENAH, SMAP1, ATP6AP1, NPPC, CAPRIN1, ZSCAN9, EFHC1, MTMR11, PATZ1, EIF2AK2, RBBP7, HPS4, CCDC24, AKIP1, PTPRA, TAF9B, VCP, AMPH, BNIP3L, POLR1A, CLTC, PXYLP1, WNT5A, TMEM8B,
NUP62, TM7SF3, SND1, CCDC80, ZNF251, EEF2, FICD, FZD4, INSIG1, UBE4B, ALDH2, SDR42E1, TBC1D2, KMT2E, RBFOX2, RTKN2, TRIM3, QPRT, HMX2, NIN, PPDPF, GPR162, TOP2B, MIMS2, USP5,
PCDH17, RAB7B, TSPAN31, ANP32E, DONSON, CENPC, UNC119B, RBM5, SEMA3B, N4BP1, IWS1, LCMT2, ZDHHC20, HELLS, PIAS4, APBB1, CBX1, RIMS3, PHF14, FOXO6, SLC12A6, GSDMD, NCKIPSD, RNF135, HOXD11,
PALLD, JUP, GLIPR2, SMC1A, ZC4H2, GSTT2, KIAA0040, YPEL1, DPYSL3, FLOT2, MELK, SMIM29, INKA2, THY1, SPTAN1, PGM3, LMO1, DSCC1, PLEKHA8, CEP192, CS, FGF21, TP53I3, POLD3, MINDY4,
HUNK, SPACA6, NFE2, TARDBP, C6orf15, SOAT2, RBP1, TUT4, AK5, TAF6L, CNN3, DGCR2, ID4, LPCAT3

Gene set: BC-00-YH62_10uM
Dose=10uM, Nocodazole, Tubulin polymerization inhibitors;Tubulin modulator;Antimitotic Drugs;Tubulin polymerization inhibitor targeting TUBA4A, TUBB2A, TUBA1A, TUBA1B, TUBB3, TUBB4A, TUBB4B, TUBB1, TUBB6, TUBA1C, TUBA3E, TUBA3D, TUBB8, TUBB2B, TUBA3C, TUBG1, TUBG2, TUBD1, TUBA8 (Novartis, 4122)
Link: https://pubchem.ncbi.nlm.nih.gov/compound/4122
